# CPC001 HCC515 24H-y 134-10.0

Organism: Homo sapiens
Source: Enrichr library LINCS L1000 Chem Pert
Set type: genes differentially expressed after treatment with a drug or compound
Resource: https://clue.io/

Up-regulated or higher (71):
DSG2, CCND2, CCHCR1, CLCN7, CLASP2, BATF, HSPH1, GNB5, ADRA1A, ADD3, GNAT1, ECEL1, CTRB2, ALG12, ZNF783, DEFB1, CFAP45, AP1S1, AK2, ARF6, EP400, CDK10, GHR, DNMT1, CTSE,
FBXO24, CEP57, CFLAR, ABL1, HK2, IGFBP1, ARHGAP28, CLPX, DIPK2B, DCAF11, LINC03124, TM4SF1, CCND1, MAGEB2, CRISP1, WNT6, CACYBP, CACNB2, IGHM, ARID4B, NAXD, XK, CRTAP, ZNF79, PPP2R5D,
ACTL7A, ZNHIT6, CLN5, SMC1A, ELP4, ZNHIT3, TCP11L1, DNMT3L, CD163, DLGAP4, CALY, CACNA1D, FRS2, DLGAP1, NOTCH1, CLCNKB, ZNHIT2, CA12, AKR1C2, CHRDL1, CBFA2T2

Down-regulated or lower (41):
- ABCG1 (ATP binding cassette subfamily G member 1)
- ACO2 (aconitase 2)
- ADGRA2 (adhesion G protein-coupled receptor A2)
- AMH (anti-Mullerian hormone)
- CCNF (cyclin F)
- CDK17 (cyclin dependent kinase 17)
- CEACAM5 (CEA cell adhesion molecule 5)
- CETN3 (centrin 3)
- CHD8 (chromodomain helicase DNA binding protein 8)
- CHI3L1 (chitinase 3 like 1)
- CIAO3 (cytosolic iron-sulfur assembly component 3)
- CTBP2 (C-terminal binding protein 2)
- CYP2D6 (cytochrome P450 family 2 subfamily D member 6 (gene/pseudogene))
- DDX47 (DEAD-box helicase 47)
- DEGS1 (delta 4-desaturase, sphingolipid 1)
- DPYSL3 (dihydropyrimidinase like 3)
- DTNB (dystrobrevin beta)
- EIF4A1 (eukaryotic translation initiation factor 4A1)
- FERMT2 (FERM domain containing kindlin 2)
- FOLH1 (folate hydrolase 1)
- FUBP1 (far upstream element binding protein 1)
- GFI1B (growth factor independent 1B transcriptional repressor)
- GPAA1 (glycosylphosphatidylinositol anchor attachment 1)
- GUCY1A2 (guanylate cyclase 1 soluble subunit alpha 2)
- HHLA1 (HHLA1 neighbor of OC90)
- ITCH (itchy E3 ubiquitin protein ligase)
- ITGB5 (integrin subunit beta 5)
- KIAA0509
- LDB3 (LIM domain binding 3)
- LEF1 (lymphoid enhancer binding factor 1)
- NOLC1 (nucleolar and coiled-body phosphoprotein 1)
- OPLAH (5-oxoprolinase, ATP-hydrolysing)
- PLEKHH3 (pleckstrin homology, MyTH4 and FERM domain containing H3)
- PRRC2C (proline rich coiled-coil 2C)
- PTPRC (protein tyrosine phosphatase receptor type C)
- PUM2 (pumilio RNA binding family member 2)
- QTMAN (queuosine-tRNA mannosyltransferase)
- RADX (RPA1 related single stranded DNA binding protein, X-linked)
- STAT5B (signal transducer and activator of transcription 5B)
- TMEM109 (transmembrane protein 109)
- ZNF329 (zinc finger protein 329)
